Chsy1 KO mouse GSE29694 sample 2519
Mus musculus, Enrichr library Gene Perturbations from GEO

Study: GSE29694
Set type: genes differentially expressed after knockdown, knockout, mutation or overexpression of the named gene
Resource: http://www.ncbi.nlm.nih.gov/geo/

Up-regulated or higher (221):
1700021P04Rik, 2510042O18Rik, 4632427E13Rik, 4930426D05Rik, 4930458B22Rik, 4930469B13Rik, 4930535E02Rik, 4930543E12Rik, 4931400O07Rik, 4931415C17Rik, 4933406B17Rik, 4933432I03Rik, 5330430B06Rik, 5430440P10Rik, 5830411J07Rik, 5830435N06Rik, 8030451A03Rik, 9230104K21Rik, 9330154J02Rik, 9330168M11Rik, 9330185C12Rik, 9430031K09Rik, 9430069I07Rik, 9530052C20Rik, A330008L17Rik,
A430110C17Rik, A630023P12Rik, A630026N12Rik, Abcd2, Adgrg5, Adgrg7, Agbl4, Agtr1b, AI607873, Akap4, Amer3, Atp10b, B130021B11Rik, BB042571, BB217526, BC049715, C030014O09Rik, C2cd4b, Cbln4, Ccdc125, Ccdc70, Cct8l1, Cd209g, Cer1, Chil6,
Chit1, Chst8, Cidea, Cklf, Cmklr2, Corin, Creb3l3, Csf3, Ctsr, Cutal, Cxcl13, Cyb5r2, Cyp27a1, D030005H02Rik, D230035N22Rik, Dclk3, Dcstamp, Defb34, Degs2, Dio2, Dmrta2, Dnase1, Duox2, Dydc2, E230001N04Rik,
Rho, Efcab9, Epha10, Ercc4, Ermap, Fam107a, Fam131c, Fam187b, Flt4, Folh1, Garin2, Gask1a, Gcnt3, Gm10044, Gm20275, Gm3830, Gm4532, Gm46901, Gm5577, Gm9, Gpr137c, Gpr174, Gpr26, Gpr34, Gpr45,
Gpr63, Guca2b, Gulo, H2-M1, Hand1, Has3, Higd1c, Hmgcs2, Hpd, Hs3st3a1, Hsd11b2, Ifna12, Ins1, Isl2, Kctd14, Klra23, Krt35, Krtap4-16, Krtap4-7, LOC100135765, LOC102632231, LOC102632436, LOC102635020, LOC625240, Lrguk,
M5C1000I18Rik, Map10, Mefv, Metap1d, Mettl5os, Mical2, Mrgpra3, Mrgprb2, Mrgprb5, Mrpl33, Myo7a, Nat8f5, Nfrkb, Nphs1, Obox6, Odad1, Or10q1b, Or1e1f, Or1j10, Or1j16, Or2b2b, Or2y14, Or4c127, Or4d6, Or4e5,
Or4k15c, Or52b2, Or52e7, Or5ac25, Or5b12, Or5k16, Or6d14, Or8k22, Or8k53, Or9g4, P2ry12, P3r3urf, Padi6, Pdgfd, Pdzrn4, Pilra, Pip5kl1, Pla2g2e, Pla2g3, Pla2g4c, Pou3f3, Prdm16, Prrg3, Rasd1, Reg1,
Rhof, Rimkla, Rpl3l, Rxfp1, Rxfp3, Sell, Serpini2, Shcbp1l, Sis, Slc19a3, Slc22a2, Slc25a34, Slc39a12, Slc5a11, Slc5a7, Slitrk1, Sorcs3, Sox2, Spmap2l, Sprr1b, Sult1d1, Syt6, Terc, Trgv1, Tril,
U90926, Ubxn10, Umod, Unc5cl, Upk3b, Usp46os2, Vax1, Vgll1, Vmn1r42, Vmn1r76, Vmn2r61, Vwa2, Xist, Xlr3c, Zbtb49, Zfat, Zfp128, Zfp459, Zfp597, Zfp760, Zfp781a

Down-regulated or lower (379):
1110008E08Rik, 1190001M18Rik, 1700001F09Rik, 1700003F12Rik, 1700009N14Rik, 1700016K05Rik, 1700018M17Rik, 1700026N04Rik, 1700047E10Rik, 1700049E15Rik, 1700049E17Rik2, 1700084M14Rik, 1700112J16Rik, 2010107C10Rik, 2810038D20Rik, 2900082C11Rik, 3100002H09Rik, 3110037B15Rik, 3110068A07RIK, 4732465E10Rik, 4930463O16Rik, 4930477O03Rik, 4930505N22Rik, 4930539H15Rik, 4930544G11Rik,
4930562A09Rik, 4930563M21Rik, 4930590J08Rik, 4931419H13Rik, 4933405D12Rik, 5033418A18Rik, 5330427O13Rik, 5830462O15Rik, 6030468B19Rik, 6330407A03Rik, 6330415B21Rik, 9330179D12Rik, 9430062P05Rik, 9530049O05Rik, 9530067L11Rik, 9630030I15Rik, 9930111J21Rik2, A230051N06Rik, A430036H03Rik, A430068E04Rik, A430085C19, A530064D06RIK, A730090N16Rik, A930003A15Rik, Acsm3,
Adcy8, Adipoq, Adm2, Ahsg, AI747448, Alkal2, Alpl, Amh, Ampd1, Angptl7, Ankrd2, Apba2, Apoa2, Apoc2, Apol7a, Apol9a, Art3, Astx6, Atp1b4, B230214O09Rik, B930042K01Rik, Barx2, BC002189, BC051142, BC061237,
Bco1, Best3, Bhlha9, Bhlhe23, Bmp3, C030005H24Rik, C030034L19Rik, C230086J09Rik, C530014P21Rik, C730002L08Rik, C730014E05Rik, Cacng4, Cacng5, Calca, Cpb1, Cd46, Cdh12, Ceacam3, Chst13, Chsy1, Chtf8, Clcnkb, Cldn18, Cldn34b2, Clec4d,
Cnr1, Cox7b2, Cpa1, Cpne9, Crhr2, Cryba1, Cryba2, Crybb2, Cryge, Ctnna2, Ctxnd2, Cxcr6, Cyct, Cyp2c40, D230034L24Rik, D330020A13Rik, Dbx1, Ddo, Ddx3y, Defa-rs2, Defa22, Defa4, Defb41, Dgkg, Dmgdh,
Dmrtc1b, Dpt, Drd3, Dyrk4, E130120C16Rik, E330021A06Rik, E330024J20Rik, Ecrg4, Eif2s3y, Endou, Entpd3, Eprn, Epyc, Etnppl, F7, Fabp1, Fam151a, Fam180a, Far2, Fbxo16, Fcer2a, Fgb, Fgf16, Fgfbp1, Fgg,
Foxa2, Foxd2, Foxd4, Foxe1, Fst, Ftcd, Galnt15, Galnt17, Galnt9, Gipc3, Gk2, Glt6d2, Gm10759, Gm12100, Gm13238, Gm16485, Gm16489, Gm16491, Gm19744, Gm2824, Gm5168, Gm5589, Gm7361, Gm9758, Grpr,
H2al1o, Hc, Hcar2, Hddc3, Hhip, Hoxb8, Hoxc12, Hoxd1, Hsd17b2, Hsh2d, Htr5b, Ibsp, Ifi44, Ifna1, Ifne, Igh-V10, Igh-VJ558, Igha, Igkv19-93, Igkv4-55, Igsf21, Il12a, Il19, Il9r, Islr2,
Kcna3, Kcne5, Kcng2, Kcng4, Kcnh1, Kcnj5, Kcnj8, Kcnn3, Kdm5d, Klra15, Klra7, Krt27, Krt83, Krtap21-1, Krtap9-3, Krtdap, Lancl3, Lhx5, Lipg, Lipm, LOC102634431, LOC382693, LOC544905, Lpar3, Lrtm1,
Lypd11, Magea6, Magea8, Mageb5, Matn3, Mcpt8, Mdfi, Mhrt, Ms4a1, Muc13, Mug1, Musk, Mybpc2, Mycs, Myf6, Myh2, Myl7, Myo15a, Myoz2, Myrip, Ndp, Nr0b1, Nr1i3, Nxpe2, Obox3,
Omd, Opn1mw, Or10ag56, Or10am5, Or11i1, Or12e9, Or14c41, Or1e17, Or1m1, Or1n1b, Or4k15b, Or4p23, Or51a6, Or51h5, Or5a1, Or5b112, Or5b113, Or5t15, Or5w20, Or6c1b, Or6k6, Or7g35, Or8b101, Or8b36, Or8g34,
Or8g54, Ott, Pa2g4, Panx3, Parp4, Pate14, Pawr, Pax7, Pdc, Phactr2, Plac9, Pldi, Plscr4, Ccn3, Pnma8b, Pou3f2, Ppp1r14d, Pramel1, Pramel48, Prdm8, Prf1, Prg2, Prl2c5, Prl8a8, Prss35,
Psg17, Ptger2, Pthlh, Ptprb, Ptprjos1, Qrich2, Rab38, Rab5c, Raly, Rasd2, Rgs20, Rhox2a, Rnase2a, Rnf183, Rph3al, S100a14, S1pr5, Samt2b, Scg2, Scgb1b27, Scn11a, Serpina7, Sgms2, Slc16a6, Slc17a6,
Slc25a41, Slc26a5, Slc34a3, Slc36a2, Slc44a3, Slc7a10, Smim23, Smpd3, Spata19, Spdya, Speer1m, Speer3, Speer4a1, Speer4d, Speer6-ps1, Spin2d, Spint2, Sppl2c, Sprtn, Ssty2, Ssxb14, Sult1a1, Syce1l, Tacr2, Tbc1d21,
Tcof1, Tes, Tex36, Timm8a2, Tmem225, Tmem52b, Tnfrsf14, Tnfsf10, Tnmd, Tnnt2, Trpc5, Ttc16, Ube2s, Ubr2, Ucma, V165-D-J-C mu, Vil1, Vit, Vmn1r227, Vmn2r16, Vmn2r43, Vsig1, Wscd1, Xlr4a, Xlr5a,
Xlr5c, Zfp445, Zfp640, Zfp663
